CPC006 SW480 6H-BRD-K81473043-0.35
Homo sapiens, Enrichr library LINCS L1000 Chem Pert

Set type: genes differentially expressed after treatment with a drug or compound
Resource: https://clue.io/

Up-regulated or higher (84):
- ABR (ABR activator of RhoGEF and GTPase)
- ADRA1A (adrenoceptor alpha 1A)
- ADRB3 (adrenoceptor beta 3)
- AFF1 (ALF transcription elongation factor 1)
- ALDH4A1 (aldehyde dehydrogenase 4 family member A1)
- ALDH9A1 (aldehyde dehydrogenase 9 family member A1)
- ALDOA (aldolase, fructose-bisphosphate A)
- ANKRD12 (ankyrin repeat domain 12)
- APOC4 (apolipoprotein C4)
- ARHGAP26 (Rho GTPase activating protein 26)
- ASRGL1 (asparaginase and isoaspartyl peptidase 1)
- ATP6V0A1 (ATPase H+ transporting V0 subunit a1)
- AURKA (aurora kinase A)
- BCLAF1 (BCL2 associated transcription factor 1)
- C5 (complement C5)
- CASKIN2 (CASK interacting protein 2)
- CBLB (Cbl proto-oncogene B)
- CCDC57 (coiled-coil domain containing 57)
- CCHCR1 (coiled-coil alpha-helical rod protein 1)
- CCL18 (C-C motif chemokine ligand 18)
- CD81 (CD81 molecule)
- CDADC1 (cytidine and dCMP deaminase domain containing 1)
- CDC14B (cell division cycle 14B)
- CDH3 (cadherin 3)
- CDH6 (cadherin 6)
- CLEC1B (C-type lectin domain family 1 member B)
- CLN3 (CLN3 lysosomal/endosomal transmembrane protein, battenin)
- CLN5 (CLN5 lysosomal BMP synthase)
- CMAS (cytidine monophosphate N-acetylneuraminic acid synthetase)
- COPZ1 (coat protein complex I subunit zeta 1)
- CORO1A (coronin 1A)
- CRBN (cereblon)
- CUL9 (cullin 9)
- DICER1 (dicer 1, ribonuclease III)
- DIPK2B (divergent protein kinase domain 2B)
- DNAJC9 (DnaJ heat shock protein family (Hsp40) member C9)
- DNASE1L2 (deoxyribonuclease 1 like 2)
- DNM1L (dynamin 1L)
- DPF2 (double PHD fingers 2)
- DUSP6 (dual specificity phosphatase 6)
- EIF1AX (eukaryotic translation initiation factor 1A X-linked)
- ENPP1 (ectonucleotide pyrophosphatase/phosphodiesterase 1)
- EP300 (EP300 lysine acetyltransferase)
- ERBIN (erbb2 interacting protein)
- ETNK1 (ethanolamine kinase 1)
- EYA2 (EYA transcriptional coactivator and phosphatase 2)
- GAPDH (glyceraldehyde-3-phosphate dehydrogenase)
- GAS2 (growth arrest specific 2)
- GORASP2 (golgi reassembly stacking protein 2)
- H4C3 (H4 clustered histone 3)
- HBB (hemoglobin subunit beta)
- HBS1L (HBS1 like translational GTPase)
- HSPA1L (heat shock protein family A (Hsp70) member 1 like)
- IGFALS (insulin like growth factor binding protein acid labile subunit)
- IGFBP1 (insulin like growth factor binding protein 1)
- IGFBP2 (insulin like growth factor binding protein 2)
- IL16 (interleukin 16)
- IL6ST (interleukin 6 cytokine family signal transducer)
- INTS9 (integrator complex subunit 9)
- IVD (isovaleryl-CoA dehydrogenase)
- KBTBD11 (kelch repeat and BTB domain containing 11)
- KDELR3 (KDEL endoplasmic reticulum protein retention receptor 3)
- KRT5 (keratin 5)
- MAPRE3 (microtubule associated protein RP/EB family member 3)
- MEAK7 (MTOR associated protein MEAK7)
- MELK (maternal embryonic leucine zipper kinase)
- MTCL1 (microtubule crosslinking factor 1)
- MTERF3 (mitochondrial transcription termination factor 3)
- NCKAP1 (NCK associated protein 1)
- NMT1 (N-myristoyltransferase 1)
- NPAS2 (neuronal PAS domain protein 2)
- NRIP3 (nuclear receptor interacting protein 3)
- NUP98 (nucleoporin 98 and 96 precursor)
- OLFML2B (olfactomedin like 2B)
- P2RY14 (purinergic receptor P2Y14)
- P2RY2 (purinergic receptor P2Y2)
- PHGDH (phosphoglycerate dehydrogenase)
- RBCK1 (RANBP2-type and C3HC4-type zinc finger containing 1)
- SLC27A3 (solute carrier family 27 member 3)
- TAF6 (TATA-box binding protein associated factor 6)
- TMEM70 (transmembrane protein 70)
- TRIB3 (tribbles pseudokinase 3)
- TSPAN6 (tetraspanin 6)
- ZNF586 (zinc finger protein 586)

Down-regulated or lower (84):
- ADAMTS7 (ADAM metallopeptidase with thrombospondin type 1 motif 7)
- ADCK2 (aarF domain containing kinase 2)
- ADGRL4 (adhesion G protein-coupled receptor L4)
- ADM2 (adrenomedullin 2)
- AFF3 (ALF transcription elongation factor 3)
- AGL (amylo-alpha-1,6-glucosidase and 4-alpha-glucanotransferase)
- AKIRIN2-AS1
- AKR1A1 (aldo-keto reductase family 1 member A1)
- ANAPC5 (anaphase promoting complex subunit 5)
- ANXA2 (annexin A2)
- AOX1 (aldehyde oxidase 1)
- AQP1 (aquaporin 1 (Colton blood group))
- ARFIP1 (ARF interacting protein 1)
- ARHGAP15 (Rho GTPase activating protein 15)
- ASPH (aspartate beta-hydroxylase)
- ATF4 (activating transcription factor 4)
- ATP2B2 (ATPase plasma membrane Ca2+ transporting 2)
- B4GALT1 (beta-1,4-galactosyltransferase 1)
- BMAL1 (basic helix-loop-helix ARNT like 1)
- C1orf35 (chromosome 1 open reading frame 35)
- C2 (complement C2)
- C6orf62 (chromosome 6 open reading frame 62)
- CA12 (carbonic anhydrase 12)
- CASP10 (caspase 10)
- CD4 (CD4 molecule)
- CD84 (CD84 molecule)
- CDC40 (cell division cycle 40)
- CDK13 (cyclin dependent kinase 13)
- CENPS (centromere protein S)
- CHD8 (chromodomain helicase DNA binding protein 8)
- CLIP1 (CAP-Gly domain containing linker protein 1)
- CLPTM1 (CLPTM1 regulator of GABA type A receptor forward trafficking)
- CPEB1 (cytoplasmic polyadenylation element binding protein 1)
- CPM (carboxypeptidase M)
- CPN2 (carboxypeptidase N subunit 2)
- CSH1 (chorionic somatomammotropin hormone 1)
- CTRL (chymotrypsin like)
- CYB5R4 (cytochrome b5 reductase 4)
- DST (dystonin)
- DTNB (dystrobrevin beta)
- EPHA3 (EPH receptor A3)
- EPHX2 (epoxide hydrolase 2)
- FMO2 (flavin containing dimethylaniline monoxygenase 2)
- GAL (galanin and GMAP prepropeptide)
- GALR2 (galanin receptor 2)
- GAPVD1 (GTPase activating protein and VPS9 domains 1)
- GAR1 (GAR1 ribonucleoprotein)
- GRIN1 (glutamate ionotropic receptor NMDA type subunit 1)
- GYPB (glycophorin B (MNS blood group))
- HNRNPH2 (heterogeneous nuclear ribonucleoprotein H2)
- HTR3A (5-hydroxytryptamine receptor 3A)
- ICAM1 (intercellular adhesion molecule 1)
- IER3IP1 (immediate early response 3 interacting protein 1)
- ITFG2 (integrin alpha FG-GAP repeat containing 2)
- KCNH4 (potassium voltage-gated channel subfamily H member 4)
- LDLRAP1 (low density lipoprotein receptor adaptor protein 1)
- LINC01565 (long independently transcribed non-coding RNA 1565)
- LOC100499177
- MAP3K4 (mitogen-activated protein kinase kinase kinase 4)
- MBD3 (methyl-CpG binding domain protein 3)
- NALF2 (NALCN channel auxiliary factor 2)
- NCK2 (NCK adaptor protein 2)
- NOX5 (NADPH oxidase 5)
- NR3C2 (nuclear receptor subfamily 3 group C member 2)
- PCLAF (PCNA clamp associated factor)
- PIK3C3 (phosphatidylinositol 3-kinase catalytic subunit type 3)
- POLR1HASP (POLR1H antisense, pseudogene)
- PTPRK (protein tyrosine phosphatase receptor type K)
- PWP1 (PWP1 homolog, endonuclein)
- SCP2 (sterol carrier protein 2)
- SH3BP5 (SH3 domain binding protein 5)
- SLC22A1 (solute carrier family 22 member 1)
- TEX10 (testis expressed 10)
- TRAPPC10 (trafficking protein particle complex subunit 10)
- UTP25 (UTP25 small subunit processome component)
- ZNF83 (zinc finger protein 83)
- ZNF839 (zinc finger protein 839)
- ZNF84 (zinc finger protein 84)
- ZNF93 (zinc finger protein 93)
- ZNHIT1 (zinc finger HIT-type containing 1)
- ZNRF4 (zinc and ring finger 4)
- ZP2 (zona pellucida glycoprotein 2)
- ZPBP (zona pellucida binding protein)
- ZRSR2 (zinc finger CCCH-type, RNA binding motif and serine/arginine rich 2)
